Gene set: MAML1 MAML1 dominant-negative human GSE22772 sample 2358
Species: Homo sapiens
Database: Enrichr library Gene Perturbations from GEO
Study: GSE22772
Set type: genes differentially expressed after knockdown, knockout, mutation or overexpression of the named gene
Resource: http://www.ncbi.nlm.nih.gov/geo/

Up-regulated or higher (511):
A2M AASS ABCA13 ABCD3 ABI3BP ACADM ACADSB ACSL3 ACSL4 ADAM23 ADAM9 ADGRG1 AFF4 AGL AKAP11 AKR1B10 AKR1C3 ALCAM ALDOC ANKIB1 ANKRD50 ANLN ANO6 ANXA1 ARB2A
ARFGEF1 ARHGAP18 ARHGAP21 ARHGAP29 ARHGAP5 ARID4A ARID5B ARL6IP5 ARRDC3 ASH1L ASPH ASPM ATAD2 ATG2B ATM ATP11B ATP11C ATP2B1 ATP6V1C1 ATP7A ATRX BBS9 BBX BCLAF1 BIRC6
BLTP1 BLZF1 BNIP2 BNIP3 BNIP3L BPTF BRD10 BROX BRWD3 C1S CALD1 CAMK2D CAPS CAPZA2 CAVIN2 CCDC14 CCDC88A CCPG1 CD109 CD2AP CD46 CDC27 CDC50A CDH6 CDKN1A
CDON CDR1 CEMIP CENPC CENPE CENPF CEP170 CEP350 CFAP97 CHD1 CHMP2B CHRDL1 CKAP2 CLGN CLOCK CLTC CNR1 CNTLN COG6 COL11A1 COL12A1 COL14A1 COL1A2 COPB1 COPS2
CP CPA6 CPD CPS1 CRIPT CRYBG3 CTBS CTDSPL2 CWC22 CXADR CXCL14 CYFIP2 CYP27A1 DACH1 DBT DCPH1 DCUN1D1 DDIT4 DDR2 DDX60 DDX60L DEK DENND4C DEPDC1 DEPP1
DHX36 DLD DNAJB4 DNAJC10 DNAJC13 DOCK10 DOCK4 DOCK7 DOK5 DPYD DST ECT2 EDEM3 EDIL3 EDNRB EEA1 EFR3A EGF EIF3E EIF5B ELMOD1 ELOVL6 EMC2 EPHA3 EPHA4
EPHB3 ERAP2 ERBIN ERCC6L2 ERGIC2 EXOC1 EYA1 FABP5P3 FABP7 FAM111B FAM91A1 FASN FEZ1 FNBP1L FREM2 FRMD3 FYTTD1 FZD6 GABPA GBE1 GCC2 GFAP GJA1 GMFB GNA13
GOLGA4 GOLGB1 GOLIM4 GPBP1 GPM6A GPNMB GRAMD1B HACD2 HAUS6 HELZ HIF1A HIVEP2 HLTF HMCN1 HMMR HOOK3 HSD17B12 HSD17B3 HSPA4L IBTK ICE2 IFI16 IFI44 IFI44L IFIT1
IFT80 IGFBP5 IL13RA2 IL6ST IMPA1 INSIG1 INSIG2 ITGA2 ITGAV ITGB4 ITGB8 JAKMIP2 JMJD1C KDM7A KIF14 KIF18A KIF5B KIFAP3 KLF12 KLHL13 KLHL24 KMT2C KMT2E KTN1 LAMP2
LIFR LINGO2 LMAN1 LMBRD1 LMBRD2 LMLN LMO3 LNPK LOC100134822 LOC100288884 LPIN1 LPP LRBA LRRC37A LRRC37A3 LRRC37A4P LRRC40 LRRC8B LRRCC1 LTN1 LUC7L3 LY75-CD302 LY96 LYSMD3 LYST
MALAT1 MAP1B MAP2K6 MAPK6 MAPT MARCHF7 MCAM MED13 MEF2C MFAP3 MFSD2A MFSD6 MICU2 MINPP1 MIR2110 MIR9-2HG MIR99AHG MIS18BP1 MLLT3 MOB4 MORC3 MOSPD2 MPDZ MPHOSPH9 MRPL42
MSANTD4 MSMO1 MTREX MX2 MYO1D MYSM1 NBEAL1 NBN NCKAP1 NDRG1 NEDD1 NFASC NFAT5 NFE2L2 NHLRC2 NLGN4X NMD3 NMNAT2 NPAT NRCAM NRN1 NSRP1 NUF2 OAS1 OAS2
OGFRL1 OPA1 OSTM1 P4HA1 PAPOLA PAPOLG PARP14 PARP8 PCDH18 PCM1 PELI1 PELI2 PFKFB4 PGM2L1 PGM5 PGM5P2 PHF3 PHIP PI15 PI4KAP1 PIGK PIK3C2A PIK3CA PJA2 PKN2
PLCB1 PLEKHB1 PLEKHS1 PLOD2 PNPLA8 PNRC1 POPDC1 POPDC3 PPIP5K2 PPP1CB PPP1R12A PPP4R3B PREPL PRP4K PRPF40A PRUNE2 PSD3 PTAR1 PTBP2 PTPRB PTPRK QSER1 RAB11FIP4 RAB18 RAD50
RAI14 RANBP2 RB1 RB1CC1 RBAK RBM27 RC3H2 RECQL RGPD4 RGPD8 RHOJ RHOT1 RIF1 RIGI RIMOC1 RLF RND2 RNF150 RO60 ROBO1 ROCK1 ROCK2 RPAP3 RRAGD RRM2B
RSF1 RSRC1 SAT1 SBF2 SCAF11 SCAMP1 SCD SCFD1 SCRG1 SCUBE3 SCYL2 SEC23A SEC62 SECISBP2L SEMA3A SEMA3C SENP6 SEPTIN7 SERINC1 SERPINA5 SETX SHOC2 SKIC3 SLC2A12 SLC30A9
SLC35A3 SLC38A2 SLC38A3 SLC39A10 SLC4A7 SLC7A11 SLIT2 SLK SMARCA1 SMARCA5 SMARCAD1 SMC2 SMC3 SMC4 SMC5 SMC6 SNAPC1 SNX14 SORBS1 SOS1 SOS2 SOX5 SOX9 SPATA6 SPG11
SPOCK1 SREBF1 SREK1 SSB SSX1 STAG2 STARD4 STC1 STXBP3 SUZ12 SYNE2 SYT13 TAB3 TAF2 TAOK1 TAX1BP1 TBC1D23 TBK1 TBL1XR1 TCF12 TCP11L2 TENM1 TGFA THOC2 TM9SF3
TMEM106B TMEM255A TMEM45A TMEM67 TMF1 TMTC3 TMX1 TNKS2 TOB1 TOP2A TOP2B TOPORS TPR TRIM2 TRMT1L TRPM7 TRPS1 TTC14 TTC3 TUG1 TUT4 TVP23C U2SURP UBA6 UBR3
UBXN2B UNC5C USF3 USO1 USP25 USP32P1 USP34 USP9X USPL1 VAMP7 VCAM1 VCAN VEGFA VEZT VPS13A WASHC4 WASHC5 XRN1 ZBTB20 ZBTB38 ZBTB41 ZC3H11A ZFC3H1 ZFHX4 ZKSCAN8
ZMYM2 ZMYM4 ZNF146 ZNF280C ZNF292 ZNF525 ZNF585B ZNF638 ZNF780B ZNF845 ZZZ3

Down-regulated or lower (89):
- DSCR8 (Down syndrome critical region 8)
- EDN1 (endothelin 1)
- ANKRD1 (ankyrin repeat domain 1)
- ARHGEF9 (Cdc42 guanine nucleotide exchange factor 9)
- TENT5B (terminal nucleotidyltransferase 5B)
- KLHDC8A (kelch domain containing 8A)
- LOC442132 (golgin A6 family-like 1 pseudogene)
- RNF144B (ring finger protein 144B)
- HS6ST1 (heparan sulfate 6-O-sulfotransferase 1)
- CPPED1 (calcineurin like phosphoesterase domain containing 1)
- NIP7 (nucleolar pre-rRNA processing protein NIP7)
- SNORD30 (small nucleolar RNA, C/D box 30)
- ATF5 (activating transcription factor 5)
- TSSK2 (testis specific serine kinase 2)
- KCNIP1 (potassium voltage-gated channel interacting protein 1)
- COL4A2 (collagen type IV alpha 2 chain)
- PAGE1 (PAGE family member 1)
- DDX11 (DEAD/H-box helicase 11)
- SLPI (secretory leukocyte peptidase inhibitor)
- MIR520B (microRNA 520b)
- UBASH3B (ubiquitin associated and SH3 domain containing B)
- EFNA5 (ephrin A5)
- MAFB (MAF bZIP transcription factor B)
- DUSP4 (dual specificity phosphatase 4)
- TM4SF19 (transmembrane 4 L six family member 19)
- CCIN (calicin)
- CHST7 (carbohydrate sulfotransferase 7)
- LTF (lactotransferrin)
- CPA4 (carboxypeptidase A4)
- PITPNC1 (phosphatidylinositol transfer protein cytoplasmic 1)
- LINC00052 (long independently transcribed non-coding RNA 52)
- KRT14 (keratin 14)
- ID1 (inhibitor of DNA binding 1)
- HSPA7 (heat shock protein family A (Hsp70) member 7 (pseudogene))
- CLEC11A (C-type lectin domain containing 11A)
- KRT8 (keratin 8)
- KDR (kinase insert domain receptor)
- RRS1 (regulator of ribosome synthesis 1)
- PLPP4 (phospholipid phosphatase 4)
- VDR (vitamin D receptor)
- SCGB3A2 (secretoglobin family 3A member 2)
- MAGEL2 (MAGE family member L2)
- SNORD50B (small nucleolar RNA, C/D box 50B)
- CCND1 (cyclin D1)
- RAD51 (RAD51 recombinase)
- NOG (noggin)
- CENPW (centromere protein W)
- PRSS3P2 (PRSS3 pseudogene 2)
- ID3 (inhibitor of DNA binding 3)
- IPO4 (importin 4)
- CHST15 (carbohydrate sulfotransferase 15)
- MAGEC2 (MAGE family member C2)
- TINAGL1 (tubulointerstitial nephritis antigen like 1)
- CABLES1 (Cdk5 and Abl enzyme substrate 1)
- SFXN2 (sideroflexin 2)
- RRP9 (ribosomal RNA processing 9, U3 small nucleolar RNA binding protein)
- ATOH8 (atonal bHLH transcription factor 8)
- PRAME (PRAME nuclear receptor transcriptional regulator)
- ELOA3P (elongin A3, pseudogene)
- ANK1 (ankyrin 1)
- GAGE8 (G antigen 8)
- C1orf94 (chromosome 1 open reading frame 94)
- ATP10A (ATPase phospholipid transporting 10A (putative))
- TAGLN (transgelin)
- SPRR2F (small proline rich protein 2F)
- CDC25A (cell division cycle 25A)
- POLR1G (RNA polymerase I subunit G)
- CCN2 (cellular communication network factor 2)
- LINC00654 (long independently transcribed non-coding RNA 654)
- TEAD4 (TEA domain transcription factor 4)
- CDCA5 (cell division cycle associated 5)
- OSR2 (odd-skipped related transciption factor 2)
- ST14 (ST14 transmembrane serine protease matriptase)
- MRTO4 (MRT4 homolog, ribosome maturation factor)
- PNMA5 (PNMA family member 5)
- DUSP6 (dual specificity phosphatase 6)
- KIF27 (kinesin family member 27)
- SNORA9 (small nucleolar RNA, H/ACA box 9)
- MYEOV (myeloma overexpressed)
- SNORD14E (small nucleolar RNA, C/D box 14E)
- ARMC6 (armadillo repeat containing 6)
- MYC (MYC proto-oncogene, bHLH transcription factor)
- AEN (apoptosis enhancing nuclease)
- ADRA1B (adrenoceptor alpha 1B)
- RNU1-28P (RNA, U1 small nuclear 28, pseudogene)
- CYB5R2 (cytochrome b5 reductase 2)
- WDR4 (WDR4 tRNA N7-guanosine methyltransferase non-catalytic subunit)
- MAMDC2 (MAM domain containing 2)
- LY6K (lymphocyte antigen 6 family member K)
